# MYBPC2

Organism: Homo sapiens
Source: Harmonizome dataset LINCS L1000 CMAP CRISPR Knockout Consensus Signatures
Set type: gene perturbation
Association: gene-gene associations by differential expression of gene A following perturbation of gene B
Measurement: gene expression by L1000 assay

myosin binding protein C, fast type. This gene encodes a member of the myosin-binding protein C family. This family includes the fast-, slow- and cardiac-type isoforms, each of which is a myosin-associated protein found in the cross-bridge-bearing zone (C region) of A bands in striated muscle. The protein encoded by this locus is referred to as the fast-type isoform. Mutations in the related but distinct genes encoding the slow-type and cardiac-type isoforms have been associated with distal arthrogryposis, type 1 and hypertrophic cardiomyopathy, respectively. [provided by RefSeq, Jul 2012] (NCBI Entrez Gene Database, 4606)

Increased expression (248):
ENC1, SRGN, DNAJA3, PDGFC, CXCL10, FCGR2B, NFATC3, DPYD, TMEM106B, SYNGR3, DEFB1, RGS4, WDR7, MT1E, LY96, LPAR6, UGCG, CXCL11, SH3BGRL, TM9SF3, CST3, KAT2B, RASGRP1, FKBP1B, ATP6V1D,
CXCL9, GZMA, NMU, NMT2, C1orf54, XIC, TBC1D9, CAV2, MS4A3, HBB, MNDA, PCP4, JCHAIN, CD40, PPP3CB, MRTFB, G3BP2, SPCS3, CSRP3, RLIG1, SMURF2, ARNT2, RNASE6, GGH, DNAJB9,
APOBEC3G, CD48, KLRB1, CYP4B1, KCTD12, EREG, ALCAM, CST7, MT1G, VEZF1, ADAM9, CDC42EP3, DEFA4, LYZ, PLBD1, CCL5, PCLO, NIPSNAP2, NCAM1, GALNT1, PAN2, SEC23A, GPR65, GOLPH3L, KLHDC10,
CLC, EPHA4, TRIB2, CYBB, GNS, LEPR, ZFP36L1, GSAP, TFPI2, IGFBP2, CHI3L1, PXMP2, CDK13, NKG7, DCXR, FGL2, HSPA13, HAL, SEC24A, NUP58, ESR1, ACP3, ARG1, TPSAB1, KLF10,
CDCA4, MINPP1, ALOX5, BCL2A1, IARS2, BCAS3, CENPU, CD86, GNG10, DMXL2, ACSL1, SCARB2, EFNB3, PPA2, COMMD8, LYPD1, KLHL2, KYAT3, DHX40, MICAL2, SNX10, GIMAP6, NDUFS4, SCN3A, CCDC47,
FECH, SUCLG2, PLCB1, TP53TG1, TLK2, SLC30A1, CHSY1, MCFD2, TXNDC9, ERAP1, ENO2, JAG1, MECOM, SMYD2, OSBPL8, TMX4, ELANE, ARL4A, FLRT3, MAD2L1, ZNF124, AHSP, SST, CDH3, SOCS2,
PHF20, RNF6, SEC24B, ALDH6A1, ZNF277, CNN3, PID1, ID4, RHOT1, RIPOR2, RNASE2, IL2RB, ADAM19, EFNB2, GNPTAB, CTBS, TFEC, CTSG, SMAD5, S100A9, NUSAP1, SAP30, LSM5, TNFSF13B, PENK,
ATP9A, ZNF267, AGRN, MRPL40, UQCR11, IL7R, GZMB, EYA1, PFDN5, CLEC10A, HSD17B11, CREB3L2, ARMCX2, DEGS1, SLC7A8, ATG16L1, CAMKK2, TNFAIP8, ATP5MJ, TPST2, RSBN1, NELL1, MAGED1, SLC37A4, MEOX1,
LAMTOR3, CYP4F3, HBD, ZNF652, BNIP3L, TNFSF10, NUDT4, CSF2RB, ALDH7A1, MTMR6, RDH11, PDP1, FLNA, LIPT1, BCHE, TMEM184C, ARHGAP15, RNASE3, MAGEH1, ATP2B4, CDC7, CTSS, TIPRL, GTF3A, RPA3,
PLK2, BST2, ARFGAP3, SLC3A1, NRGN, SLC26A2, NSL1, YPEL1, COPS4, RACGAP1, PLEKHB2, BTBD1, CITED2, LY75, LEF1, SLC6A14, ASXL2, ERI2, CCR5, MSMO1, ZNF274, SLBP, FXYD2

Decreased expression (248):
MAP7 PERP CXCL14 ZDHHC6 TCTA POSTN MMP3 TGFB3 CEACAM5 SPRED2 CCN2 MYBPC1 KLF6 RELB MTUS1 AEBP1 AQP3 CDC20 TNNC1 SELENOP FABP7 CLTB PUF60 ASPN RET
RGS5 CHGB SPATS2L SQSTM1 DLK1 AK1 CGA DNAJC12 ASS1 TSPAN8 AKR1C3 CXADR INSR TRIP6 PCSK1 AGT C3 EPCAM ETS2 TFF1 ECM1 MALL BHLHE41 PCOLCE ENPP2
LGALS4 PLPP2 CYB5R2 SLN HSPA2 TCP1 SERPINB5 ZDHHC11 THBS4 ALDOA PLA2G2A COL9A3 ACTA1 GAL PODXL MB FBN2 YBX1 ESRP1 MYBL2 XPO7 NASP TMEM176B NEBL TPM2
ABLIM1 PXDN SFRP4 HSPA1A CRISPLD2 SSBP2 SERPING1 FAR2 PEX2 MCOLN1 RETREG1 SPON2 PNN TUBB4B MXRA5 OLFML2A MYL1 ITPKB DDX21 PLA2G4C MYL2 TPM3 COQ8A DNAJB2 SNHG14
FBLN5 HSP90AA1 ANGPT1 LUM SPINK2 PALLD CH25H ELN DSP AMDHD2 CKM NUCLEOLIN RBM39 MCM5 TTN RBM25 HSPB8 GPC3 YBX3 PAMR1 KRT7 FAM30A TNFAIP6 MFAP5 COL10A1
EIF6 THBS2 INSM1 IGFBP6 COMP OSR2 RFTN1 ENO3 ISG20 SOWAHC KLHL41 CTNNB1 NUDC CYP2J2 PDGFRL TP53I3 CCNA2 HOPX CXCL8 BGN PHIP MAGEA3 TPPP3 AKR1C1 KRT18
MTA1 AHSA1 IGFBP3 FBLN2 SPRR3 C1S SWAP70 MFAP4 PABPC4 COL15A1 LYPD3 SLC7A11 RBM34 CXCL5 APLNR GNA14 KRT8 OLFML1 DST NID2 RUSC1 PSD3 TNNI1 MTCH1 AKR1C2
IRF6 MFAP2 KLF4 MBD1 RBMS1 FNDC3B DNAJA1 SLCO3A1 EPS8L2 MEIS1 KRT19 LAMA2 BAG1 DKK2 ENPEP ITM2A CRYAB MEN1 COL1A1 STIMATE MBOAT7 HNRNPM TNNC2 PTHLH SNRNP70
CYP26B1 ADRA2A FNBP1 FGF1 DIPK1A AGR2 TRAF3IP2 ADGRE5 GRIA2 TMEM176A MSX1 RUVBL1 SASH1 TCIRG1 ANGPTL2 AHNAK2 ANOS1 RASIP1 MLLT3 MTCL1 ACTC1 LASP1 TACC2 PHLDA2 DDX39A
ACTN4 LAMP5 DNMT3A STK26 OLFML2B GAS1 MAGEA12 TRPM3 ST3GAL1 EEF1A2 MGLL MAGEA1 PIM1 POR COBL IL20RA MYOT COLEC12 DTNA PLXDC1 RGS13 MISP ACTN2

Link: https://ncbi.nlm.nih.gov/gene/4606
